Organism: Homo sapiens
Source: Enrichr library LINCS L1000 Chem Pert
Set type: genes differentially expressed after treatment with a drug or compound
Resource: https://clue.io/

Up-regulated or higher (78):
- DLGAP1 (DLG associated protein 1)
- NAXD (NAD(P)HX dehydratase)
- CLPX (caseinolytic mitochondrial matrix peptidase chaperone subunit X)
- TBX10 (T-box transcription factor 10)
- DICER1 (dicer 1, ribonuclease III)
- TAPBPL (TAP binding protein like)
- ZNF783 (zinc finger protein 783)
- ABL1 (ABL proto-oncogene 1, non-receptor tyrosine kinase)
- HTR5A (5-hydroxytryptamine receptor 5A)
- NFIB (nuclear factor I B)
- DYNLT3 (dynein light chain Tctex-type 3)
- CDH3 (cadherin 3)
- CR2 (complement C3d receptor 2)
- KRIT1 (KRIT1 ankyrin repeat containing)
- NPAS2 (neuronal PAS domain protein 2)
- PPFIBP1 (PPFIB scaffold protein 1)
- CLCNKB (chloride voltage-gated channel Kb)
- PGAM1 (phosphoglycerate mutase 1)
- RPAP1 (RNA polymerase II associated protein 1)
- BATF (basic leucine zipper ATF-like transcription factor)
- TBC1D1 (TBC1 domain family member 1)
- ADGRG1 (adhesion G protein-coupled receptor G1)
- ATP6V0E1 (ATPase H+ transporting V0 subunit e1)
- DLGAP4 (DLG associated protein 4)
- CFAP45 (cilia and flagella associated protein 45)
- ZNF787 (zinc finger protein 787)
- ZNHIT2 (zinc finger HIT-type containing 2)
- CHRND (cholinergic receptor nicotinic delta subunit)
- ARHGAP33 (Rho GTPase activating protein 33)
- CLCN7 (Cl-/H+ antiporter 7)
- FN1 (fibronectin 1)
- CRISP3 (cysteine rich secretory protein 3)
- IFT122 (intraflagellar transport 122)
- CBFA2T2 (CBFA2/RUNX1 partner transcriptional co-repressor 2)
- EP400 (E1A binding protein p400)
- NPRL3 (NPR3 like, GATOR1 complex subunit)
- DNAJC9 (DnaJ heat shock protein family (Hsp40) member C9)
- HBB (hemoglobin subunit beta)
- CD4 (CD4 molecule)
- FERMT2 (FERM domain containing kindlin 2)
- NOC2L (NOC2 like nucleolar associated transcriptional repressor)
- NOTCH1 (notch receptor 1)
- IGF1R (insulin like growth factor 1 receptor)
- CRISP1 (cysteine rich secretory protein 1)
- CDK2AP1 (cyclin dependent kinase 2 associated protein 1)
- TDRD3 (tudor domain containing 3)
- PMAIP1 (phorbol-12-myristate-13-acetate-induced protein 1)
- LOC100170939
- ZNF79 (zinc finger protein 79)
- MSH6 (mutS homolog 6)
- OXSM (3-oxoacyl-ACP synthase, mitochondrial)
- CRK (CRK proto-oncogene, adaptor protein)
- MARS1 (methionyl-tRNA synthetase 1)
- CCR1 (C-C motif chemokine receptor 1)
- ATP6V0C (ATPase H+ transporting V0 subunit c)
- CHRDL1 (chordin like 1)
- AKR1A1 (aldo-keto reductase family 1 member A1)
- ARHGAP28 (Rho GTPase activating protein 28)
- DSG2 (desmoglein 2)
- ITGA2 (integrin subunit alpha 2)
- GNB5 (G protein subunit beta 5)
- HSPG2 (heparan sulfate proteoglycan 2)
- CXCR4 (C-X-C motif chemokine receptor 4)
- PRPF18 (pre-mRNA processing factor 18)
- ADAP1 (ArfGAP with dual PH domains 1)
- ARID4B (AT-rich interaction domain 4B)
- ZNHIT3 (zinc finger HIT-type containing 3)
- RPL39L (ribosomal protein L39 like)
- CDK2 (cyclin dependent kinase 2)
- AKIRIN2-AS1
- ALOX5AP (arachidonate 5-lipoxygenase activating protein)
- CACYBP (calcyclin binding protein)
- LAPTM4A (lysosomal protein transmembrane 4 alpha)
- ZNHIT6 (zinc finger HIT-type containing 6)
- MLEC (malectin)
- CA12 (carbonic anhydrase 12)
- ITGBL1 (integrin subunit beta like 1)
- CERK (ceramide kinase)

Down-regulated or lower (22):
DPT, TIPARP, DYNLL1, F11R, KLHL21, NOLC1, CPN2, CRY2, ADCK2, LCOR, NTRK2, EIF2S2, ACSBG1, DHRS2, SSBP2, ARL4C, RNH1, AGL, ARHGAP15, REX1BD, CBLB, RETREG2

Gene list: CPC006 HA1E 24H-fluspirilen-4.21
